# Neuron Gene Module M13 From Human Brain PMID20616000

Organism: Mus musculus
Source: Enrichr library HDSigDB Mouse 2021
Set type: gene signatures collected for Huntington's disease research
Resource: https://www.hdinhd.org/

Genes (90):
- Acp1 (acid phosphatase 1, soluble)
- Actr3b (ARP3 actin-related protein 3B)
- Adgrb3 (adhesion G protein-coupled receptor B3)
- Adgrl3 (adhesion G protein-coupled receptor L3)
- Ankrd6 (ankyrin repeat domain 6)
- Ano3 (anoctamin 3)
- Armcx2 (armadillo repeat containing, X-linked 2)
- Astn1 (astrotactin 1)
- B3galnt1 (UDP-GalNAc:betaGlcNAc beta 1,3-galactosaminyltransferase, polypeptide 1)
- Bdnf (brain derived neurotrophic factor)
- Bex1 (brain expressed X-linked 1)
- Cadps (Ca2+-dependent secretion activator)
- Ccdc28a (coiled-coil domain containing 28A)
- Ccdc6 (coiled-coil domain containing 6)
- Cdh10 (cadherin 10)
- Cdh9 (cadherin 9)
- Cdo1 (cysteine dioxygenase 1, cytosolic)
- Cnih3 (cornichon family AMPA receptor auxiliary protein 3)
- Cnksr2 (connector enhancer of kinase suppressor of Ras 2)
- Cnr1 (cannabinoid receptor 1)
- Dkk3 (dickkopf WNT signaling pathway inhibitor 3)
- Dmxl2 (Dmx-like 2)
- Dnaja4 (DnaJ heat shock protein family (Hsp40) member A4)
- Dnajc12 (DnaJ heat shock protein family (Hsp40) member C12)
- Dnajc6 (DnaJ heat shock protein family (Hsp40) member C6)
- Elavl2 (ELAV like RNA binding protein 2)
- Epha7 (Eph receptor A7)
- Erc1 (ELKS/RAB6-interacting/CAST family member 1)
- Erc2 (ELKS/RAB6-interacting/CAST family member 2)
- Fgf13 (fibroblast growth factor 13)
- Gabra5 (gamma-aminobutyric acid type A receptor subunit alpha 5)
- Gpr85 (G protein-coupled receptor 85)
- Grm5 (glutamate receptor, metabotropic 5)
- Gspt2 (G1 to S phase transition 2)
- Hsp90aa1 (heat shock protein 90, alpha (cytosolic), class A member 1)
- Hsp90ab1 (heat shock protein 90 alpha (cytosolic), class B member 1)
- Htr2c (5-hydroxytryptamine (serotonin) receptor 2C)
- Il13ra2 (interleukin 13 receptor, alpha 2)
- Kcnab1 (potassium voltage-gated channel, shaker-related subfamily, beta member 1)
- Lgals8 (lectin, galactose binding, soluble 8)
- Mapk1 (mitogen-activated protein kinase 1)
- Mmd (monocyte to macrophage differentiation-associated)
- Mpped2 (metallophosphoesterase domain containing 2)
- Myrip (myosin VIIA and Rab interacting protein)
- Nav3 (neuron navigator 3)
- Neto2 (neuropilin (NRP) and tolloid (TLL)-like 2)
- Nsg2 (neuron specific gene family member 2)
- Nudt10 (nudix hydrolase 10)
- Opa1 (OPA1, mitochondrial dynamin like GTPase)
- Oxct1 (3-oxoacid CoA transferase 1)
- Pcdh8 (protocadherin 8)
- Pclo (piccolo (presynaptic cytomatrix protein))
- Pdyn (prodynorphin)
- Peg10 (paternally expressed 10)
- Pgrmc1 (progesterone receptor membrane component 1)
- Phlpp2 (PH domain and leucine rich repeat protein phosphatase 2)
- Pid1 (phosphotyrosine interaction domain containing 1)
- Pkia (protein kinase inhibitor, alpha)
- Plekhb2 (pleckstrin homology domain containing B2)
- Plk2 (polo like kinase 2)
- Plppr4 (phospholipid phosphatase related 4)
- Plxnc1 (plexin C1)
- Ppm1e (protein phosphatase 1E (PP2C domain containing))
- Ppp2r5c (protein phosphatase 2, regulatory subunit B', gamma)
- Ppp4r4 (protein phosphatase 4, regulatory subunit 4)
- Ptpro (protein tyrosine phosphatase receptor type O)
- Ptprr (protein tyrosine phosphatase receptor type R)
- Rab27b (RAB27B, member RAS oncogene family)
- Rasgrp1 (RAS guanyl releasing protein 1)
- Rbp4 (retinol binding protein 4, plasma)
- Rfk (riboflavin kinase)
- Rnf128 (ring finger protein 128)
- Rragb (Ras-related GTP binding B)
- Scn3a (sodium channel, voltage-gated, type III, alpha)
- Seh1l (SEH1-like (S. cerevisiae)
- Slc8a1 (solute carrier family 8 (sodium/calcium exchanger), member 1)
- Slitrk5 (SLIT and NTRK-like family, member 5)
- Snca (synuclein, alpha)
- Snx10 (sorting nexin 10)
- Sorcs3 (sortilin-related VPS10 domain containing receptor 3)
- Srd5a1 (steroid 5 alpha-reductase 1)
- Sstr1 (somatostatin receptor 1)
- St6galnac5 (ST6 (alpha-N-acetyl-neuraminyl-2,3-beta-galactosyl-1,3)-N-acetylgalactosaminide alpha-2,6-sialyltransferase 5)
- Synj1 (synaptojanin 1)
- Tbpl1 (TATA box binding protein-like 1)
- Terf2ip (telomeric repeat binding factor 2, interacting protein)
- Trim36 (tripartite motif-containing 36)
- Tusc3 (tumor suppressor candidate 3)
- Wdr47 (WD repeat domain 47)
- Ywhaz (tyrosine 3-monooxygenase/tryptophan 5-monooxygenase activation protein, zeta polypeptide)

Study: PMID:20616000
